Gene set: CPC014 SKB 24H-BRD-U33728988-10.0
Species: Homo sapiens
Database: Enrichr library LINCS L1000 Chem Pert
Set type: genes differentially expressed after treatment with a drug or compound
Resource: https://clue.io/

Up-regulated or higher (213):
SYNGR3, NALF2, CALU, SLC19A4P, SFN, DDX4, SH3BP5, CSTB, HEMK1, EYA1, GALNS, CYTH2, ALDOB, ERAP1, PAX8, CTBP1, GAD2, EHD2, ARID5B, DDAH2, A4GALT, ANKRD36BP2, CASQ1, CAPN10, GRIK2,
TMCO1, CD6, ARHGAP44, ERBB3, ADAMTS7, PRP4K, SMNDC1, RAB11FIP2, FAM184A, SKIC2, ANKRD10, EPS15, GYG2, CSF3R, CREB1, WSB2, TRAPPC3, ARHGAP6, UBL4A, DPT, CAV1, JPT2, ATP6V0E1, COL1A1, CYTH1,
CALML4, CYP4A11, ATP6V1E1, RHOV, KIF14, GCFC2, AMDHD2, BMP4, GJB1, TASL, CHKB, NPR2, BEX4, CTSA, HNF4G, ADRA2B, CCL25, CDK4, FCGR2A, REG1CP, CCNF, DCTN5, ABCA5, MPC2, DCAF11,
ZNF273, CPB2, CYP2C18, DCT, KCNQ1, PRCP, APOF, HCCS, ZC3H7B, CALML3, CTRL, HOXD1, INPP5D, PTK2B, UBQLN2, HBS1L, DCAF6, DHX9, WASHC5, TRIM13, ATG5, ABCA6, CHML, SOX11, ERG28,
ELAC1, CCDC59, C6orf62, AIPL1, COL2A1, CYP46A1, CAV2, ALG8, OXA1L, CTDSPL, ADCYAP1, MINDY2, ANXA4, GABRB2, BHLHE40, PWP1, EGFR, GRM8, PTMA, CA12, FN1, GRTP1, PPP6C, HDAC2, BCAN,
CYP2B7P, DMPK, CSTF2T, USB1, CDH1, CCNA2, PODNL1, NTRK2, ARG2, CELF3, PCM1, HFE, GEMIN4, CDADC1, GGT1, AGO2, ADIPOR2, ADORA1, CDH2, ESR1, NUBP2, GPKOW, CASP10, C11orf71, GPRASP3,
CSTF1, MINDY3, DMWD, HIGD1B, EML3, AP1S2, VAPB, RAB3GAP2, MYL9, WASHC4, ANKRD17, CFH, PTGES, ASMTL-AS1, CCNC, TCAF1, ASPA, HCRT, DELEC1, CCDC6, SPACA9, KIAA0753, FGFR2, DERA, TWF2,
CASP6, CRBN, AICDA, CASKIN2, CSH1, AQP1, KIF5C, NR1H2, GPR107, CD7, NR0B1, PPM1H, ALX3, A2M, ATP5PF, ABCG4, ACTG1, ATP5F1D, HIGD1A, LOXL1, PKP3, CSF3, FAM53C, HCFC2, KDM4A,
PQBP1, FLAD1, CD8B, TACC2, IL13RA1, HEG1, DNAAF2, COPS7A, AAGAB, PMM2, ADAM11, OGFRL1, DAP

Down-regulated or lower (179):
ABCC8, ABHD2, ACAD8, ADAM17, ADH5, ADO, AKAP13, ALDH7A1, APMAP, ARFGAP1, ARHGAP11A, ARMH3, ASRGL1, ATG4A, ATP6V0A1, ATP8B2, BATF, BCKDHB, BCL6, BCLAF1, BID, BTD, CACNB1, CALCRL, CBFA2T2,
CBX8, CCDC144A, CCL18, CCL19, CD164, CDC14B, CDC16, CDC40, CDC42, CDH6, CDKL3, CELF1, CENPC, CHMP6, CHN2, CHRNA4, CHST5, CIB2, CLCA2, CLN3, CLSTN1, CLTCL1, CMAS, COLGALT2, COPS2,
COX7C, CPA2, CPLANE1, CR2, CREBBP, CRY2, CRYBB1, CRYGA, CRYGB, CRYGC, CTBS, CTNNA1, CTSS, CTSZ, CYB561D2, DAB2, DBP, DBT, DECR2, DLEC1, DLGAP4, DNPH1, DPF2, ECPAS, EML3,
ERAL1, ERN1, ETS2, ETV5, EXTL1, FAM50A, FDFT1, FERMT2, FIS1, FNDC3B, FRMPD4, GABRR2, GAPDH, GFAP, GHRHR, GJB5, GM2A, GMFB, GNAI3, GNS, GPRASP1, GRK4, GSTM1, H2BC8, HFE,
HLA-DMA, IDH3G, IER3IP1, IGFBP1, IGFBP2, IL22RA1, IQGAP1, IQSEC3, IRX5, ISG20, ITGA4, ITGB4, JAM2, KDM6A, KIF5C, KIR2DL2, KIR3DL1, KLK10, KLK2, LDAH, LGMN, LGR4, LILRB2, LINC01565, LSM5,
MAP1LC3C, MAP9, MCTP1, MEIS3P1, MELK, MFAP3L, MSH6, MTMR7, NAXD, NCKAP1, NFIL3, NOAZFP, NPHS1, NPHS2, NR3C1, NRXN2, NUP133, NUP188, NUP98, OR10J1, OSBPL7, P2RY14, P2RY2, PATJ, PGRMC1,
PIGB, PLEKHH3, PLK1, POP4, PPIB, PPP1R3A, PRAMEF11, PREPL, PRKG1, PRR16, PTGER3, PTPN21, RADX, RBM15B, RETREG2, RNMT, RRP8, SEC61A2, SHTN1, SNCA, SPDL1, SSBP2, TCF3, TCP11L1, TESK1,
THAP11, TM4SF1, TP53AIP1, TRAPPC13
